Organism: Mus musculus
Source: Enrichr library HDSigDB Mouse 2021
Set type: gene signatures collected for Huntington's disease research
Resource: https://www.hdinhd.org/

Genes (170):
Ift74, Eif2s2, Mtx2, Tceal8, Etfdh, Sar1a, Arb2a, Taf9b, Atg10, Ube2e2, Gmpr2, Actr6, Gnb1, Crbn, Hmgb1, Amfr, Btf3, Yipf4, Dmac2l, Gdpgp1, Rpf2, Dpy30, Iftap, Nipsnap1, Cfap36,
Fam204a, Cept1, Bet1, Psma1, Kifbp, Serp1, Dnajb9, Higd1a, Dram2, Cops4, Bcap29, Pfn2, Rab2a, Ankrd49, Cibar1, Spryd7, Umad1, Nae1, Zfand5, Apool, Etfa, Dynlt2b, Nsmce4a, Ssbp1, Tiprl,
Ap3m1, Cfl2, Tsn, Tpgs2, Asnsd1, Tmed10, Ppil3, Rac1, Cmc1, Tpd52, Phyhipl, Tmem167b, Txndc17, Cmpk1, Gnpda2, Rpp30, Clvs2, Zfand6, Fgf13, Extl2, Morn2, Snx2, Tmed7, Thap12, Rfk,
Polr2d, Npm1, Wdr77, Siral2, Tbca, Ran, Spop, Crls1, Eif3e, Vps26a, Seh1l, Borcs7, Skp1, Mcts2, Brms1l, Eci3, Tsr2, Eif3m, Brcc3, Srek1ip1, Memo1, Ik, Ccdc126, Cdc42, C1qbp,
Rbis, Thyn1, Mad2l1, Sap18, Smu1, Prdx3, Exosc9, Sdccag8, Thoc3, Arl6ip1, Mettl5, Acat1, Mrpl48, Ccdc122, Arl8b, Ywhab, Drg1, Mgat2, Pdcd10, Naa20, Dynlt3, Gtf3c6, Ywhae, Rab5a, Txndc5,
Tmx1, Bfar, Chmp2b, Syap1, Lyrm1, Lrrc42, Ndufaf1, Kdm1a, Gdi2, Yaf2, Anp32b, Pnrc2, Ufsp2, Zfp37, Cfdp1, Rpl15, Hnmt, Rraga, Tm2d1, Slc25a17, Rragc, Cisd2, Ostm1, Med19, Zc4h2,
Fundc2, Lsm6, Glrx3, Fez1, Ngly1, Ggh, Jkamp, Anp32a, Mipep, Arl14ep, Ttc33, Vapa, Stard7, Rad23b, Tmem218, Atp6v1c1, Rcn2, Rwdd2b, Ccndbp1, Ica1

Set: Striatum RNA M45 Module (Darkorange2) PMID26900923
Study: PMID:26900923
